Organism: Homo sapiens
Source: Harmonizome dataset NIBR DRUG-seq U2OS MoA Box Gene Expression Profiles
Set type: drug perturbation
Association: gene-drug perturbation associations by differential expression of gene following drug perturbation
Measurement: gene expression by RNA-seq

Increased expression (6):
- RPS15 (ribosomal protein S15)
- RPS9 (ribosomal protein S9)
- NME1-NME2 (NME1-NME2 readthrough)
- M6PR (mannose-6-phosphate receptor, cation dependent)
- RHOG (ras homolog family member G)
- PHPT1 (phosphohistidine phosphatase 1)

Decreased expression (2):
SCHIP1 RHOA

Gene list: AF-10-BU38_0.01uM
Dose=0.01uM, 2,4-Dichloro-5-sulfamoylbenzoic acid, Carbonic Anhydrase Type I Inhibitors;Carbonic Anhydrase Type II Inhibitors targeting CA2 (Novartis, 17655)
Link: https://pubchem.ncbi.nlm.nih.gov/compound/17655
